# BRD-K69699301

Organism: Homo sapiens
Source: Harmonizome dataset LINCS L1000 CMAP Chemical Perturbation Consensus Signatures
Set type: small molecule perturbation
Association: gene-small molecule associations by differential expression of gene following small molecule perturbation
Measurement: gene expression by L1000 assay

Increased expression (259):
RPS15, HAND1, SIRT4, MYCN, RPS3A, H2BC5, ADH1C, CPN2, RPS15A, GADD45A, RPS14, MRPL12, NCOA3, CYP3A4, GLRX, LRPAP1, ATP1B1, RPS13, PAFAH1B1, CYP2D7, C6, MAN1A1, RFXAP, BEND5, APCS,
TDO2, AOPEP, C8B, SLC10A1, EMILIN1, HTATSF1, FMO3, ADH1B, CYP4F2, TUBA1C, CDO1, ADH1A, CFHR2, ADA, SERPING1, RUVBL1, SLC27A5, FKBP14, VPS72, SULT2A1, MAT1A, NTSR1, GCGR, HOXA1, TM2D1,
CELP, MASP2, AGXT, SREK1IP1, F11, SYNE3, CLIP3, TXNL4B, C8A, PCYT1A, HPR, LTA, AKR1C4, SLC17A9, NRG1, HTRA2, PDE6G, CR1, COL3A1, F9, FAU, SLC22A7, CDH11, APOC3, CFHR5,
F12, COL1A2, TLX2, SERPINA10, CALHM2, TSPAN5, PREB, RIMBP2, KNG1, COLEC11, SDHB, RGS3, RIMS3, HPS5, RHBG, UPB1, KRT9, GSTA1, ARHGAP35, FAM30A, COX7A1, NAT2, PSMD5, ADAMTS2, UNC5C,
HYAL1, PON1, ATP8B2, SASH3, CHPF2, CYP1A2, RPS7, CDK9, PDCD2, GRK2, NTF3, POU3F4, GFRA2, ILK, GSR, NTRK1, HAMP, STK17B, STMN2, RAB14, PMCH, IGFBP2, REEP1, MAB21L2, HP,
ZNF286A, SLC35C1, ZIM2, IRF9, PJA2, SERPINC1, ENDOD1, TIPRL, PLA2G4C, FGF7, FGB, CYP2C8, SPINK2, ARL4D, ALOXE3, LSM12, ABCA6, TMED10, ELAC2, HOXD10, PPARA, SERPINF1, CEACAM21, KIDINS220, KCNJ8,
TAGLN3, WNT2B, SUCLG1, KCNK10, AGT, TRPV2, RAB40C, SLC30A5, RGS14, GJA8, RAB3IL1, SHISAL1, PRRC1, PSMB6, CD22, MKKS, HDHD5, PRKAG2, HAO1, RHOH, RYK, WASL, PCDHGA10, LGALS4, TTR,
AVPR1A, LLGL1, ABCB11, CYTH2, CFHR4, MATN1, PRMT2IP, MCC, MTMR6, BFSP1, HOXC8, KLHL1, HS6ST1, STAT2, BAALC, FOXK2, RAB33A, NOTCH1, LRRC37A3, ATP1A1, SNAI1, MLEC, ST6GAL1, RAC2, SNTB1,
PTPN7, AOX1, MBL2, ELOVL6, SH3PXD2A, CAV2, GNAO1, CALD1, ZNF395, OSR2, PDPR, SSBP3, PTK2B, LOX, CCL21, ZNRF4, PLG, RPLP0, PLA2G2F, CYP26B1, PSD4, UGT2B4, FLRT3, LDHA, HPX,
SERTAD2, PRSS12, DES, OTC, ACTL6A, VTN, CPB2, LAPTM5, ATP7A, RBM42, PAK6, ZDHHC13, DNASE1, HSD11B1, SNX7, LRP6, F2, PCDHGA1, CYP4F12, CCND2, C7, CRHBP, SLC2A2, MGAT3, GPX7,
CETN3, GFI1, MUC6, GUCY1B1, NIT1, ACAP1, TRO, SPIN1, BATF3

Decreased expression (240):
MGST2, ATF5, CD320, RBM47, DIO2, DCLK2, SFMBT1, KLRB1, TYRP1, LRIG1, PARP8, EGOT, SETD4, SCAF4, KYNU, NOTCH2NLA, ZBTB24, ARAP2, PMEL, SLC16A6, GRIA4, FBXL7, RPL23AP32, KIF13A, AP3S2,
SLC68A1, DPP8, TMEM254, LDOC1, H4C1, INAVA, EMP2, FARP1, TRIO, SLC35E3, CTPS2, ADAT1, LITAF, EPHX3, PBX1, ALOX12, ATM, LETM1, SLC45A2, ZCCHC2, AGRN, KCNMB3, HGSNAT, ALOX15B, SLC25A37,
BTBD18, CHML, DROSHA, ZNF208, AKR7A2, SOAT1, AVPI1, SCTR, TPSAB1, BMP2K, PSME3IP1, BDNF, FSTL1, FOXF2, SEPHS1, BARD1, TRPV5, ZNF839, MCM9, ERI2, MYBL1, HNRNPU, AKAP3, TNN, FOXN1,
ADGRA3, TACR1, GSAP, IL7R, R3HCC1L, EBLN2, ZNF512B, MTARC1, FOXO3, SLC24A1, MOCOS, GALC, VAMP8, INSL4, INHA, CPM, FGFR3, MSRA, BTRC, C3orf36, SIGLEC1, SLC11A2, PEX26, ITK, BRD7P3,
PLA2G6, NXN, ADAP2, CYFIP1, VPS9D1, RNF17, CLEC4A, PNPLA4, CASP9, POGLUT1, LINC01565, NEMP1, CFAP44, COQ7, FGF2, WWC1, CNDP2, TGFBRAP1, SRCAP, RIPK2, ZNF331, ATP9B, PDGFC, LYZL6, NPAT,
NOTCH2, BCAN, TBL1X, NR5A1, MLANA, VAMP2, GPR143, JADE1, CENPU, URB1, ALOX5, NEK4, DCT, C6orf47, SLC25A1, RGS12, EXOC3, CARD9, POLA1, LTA4H, PCNX2, PACSIN3, LAMA1, OCA2, SLC9A5,
TYR, DDX27, ETF1, NPTX1, KANK2, GFOD3P, C1orf116, GRIA2, PHIP, CAPRIN2, FGF1, CD83, ZBED1, STX4, MCM5, ALDH3B1, ZNF37BP, GPATCH2, ACOX3, SLC5A4, CSF2RB, MYO9A, ZIC4, LGSN, ECM1,
SP110, RPA4, TBC1D30, NT5C2, REPS1, CLBA1, MTIF2, CD86, CDC45, CPVL, PLSCR2, ZFP2, SLC15A3, SPOCK2, TTC22, GPRC5B, UPK3A, SLC22A6, MX2, OGFRL1, RANBP3, DCLRE1C, SCUBE2, LIMCH1, CPLANE1,
PAFAH2, NR4A3, NCAN, VPS35, MUC1, SALL2, ARHGEF26, THSD4, NUDT7, CANT1, FJX1, STEEP1, CD209, FHIT, GUCY2F, EVC, ASTN1, KARS1, NBL1, USB1, AFP, NKX2-1, GPR32, SUSD5, TGFBR3,
GRM5, ATP5MC2, TXLNG, CCDC82, CCT5, PRKAR2A, GM2A, NANOG, UPF3A, SNU13, ACSM3, CAPN3, ELAPOR1, NOVA1, SHLD2
